# BB-86-UL91_0.1uM

Organism: Homo sapiens
Source: Harmonizome dataset NIBR DRUG-seq U2OS MoA Box Gene Expression Profiles
Set type: drug perturbation
Association: gene-drug perturbation associations by differential expression of gene following drug perturbation
Measurement: gene expression by RNA-seq

Dose=0.1uM, 2-(5-(3,8-diazabicyclo[3.2.1]octane-3-carbonyl)pyridin-2-ylamino)-7-cyclopentyl-N,N-dimethyl-7H-pyrrolo[2,3-d]pyrimidine-6-carboxamide, CDK4 Inhibitors targeting CDK4 (Novartis, 53378674)

Increased expression (13):
- RPL31 (ribosomal protein L31)
- APRT (adenine phosphoribosyltransferase)
- MORF4L2 (mortality factor 4 like 2)
- KRT81 (keratin 81)
- TAGLN (transgelin)
- BLVRB (biliverdin reductase B)
- RBBP8NL (RBBP8 N-terminal like)
- CCND2 (cyclin D2)
- PGP (phosphoglycolate phosphatase)
- CRYAB (crystallin alpha B)
- RHOT2 (ras homolog family member T2)
- CSNK1E (casein kinase 1 epsilon)
- IDH3G (isocitrate dehydrogenase (NAD(+)) 3 non-catalytic subunit gamma)

Decreased expression (11):
DHRS2, TK1, TENT4A, TROAP, TRIM28, HNRNPA2B1, ARF6, KDELR2, DPP3, UBE2I, RRM2

Link: https://pubchem.ncbi.nlm.nih.gov/compound/53378674
